Gene set: LJP009 MCF7 24H-JWE-035-0.37
Species: Homo sapiens
Database: Enrichr library LINCS L1000 Chem Pert
Set type: genes differentially expressed after treatment with a drug or compound
Resource: https://clue.io/

Up-regulated or higher (45):
APOD, BTG1, CCN1, CCNG2, CD24, CD9, CDC42, CDKN1A, CERS6, CHIC2, CLU, CYP1B1, DCUN1D4, DDIT4, ENAH, ENC1, FUT8, GDF15, HS2ST1, IFI6, JAG1, MAP1B, MYO6, NBPF10, NEBL,
NOTCH2NLA, PALLD, PIK3R1, PIP, PLSCR3, PRKAR1A, PRR15L, RNF128, SAT1, SDC4, SELENOP, SLC12A2, SLC39A6, SQSTM1, SRPX, SVIL, TIMP1, TXNIP, XIST, YME1L1

Down-regulated or lower (67):
- SLC7A11 (solute carrier family 7 member 11)
- LDHB (lactate dehydrogenase B)
- QKI (QKI, KH domain containing RNA binding)
- PDLIM1 (PDZ and LIM domain 1)
- TSPAN8 (tetraspanin 8)
- NEFL (neurofilament light chain)
- PLK1 (polo like kinase 1)
- PXMP2 (peroxisomal membrane protein 2)
- RNH1 (ribonuclease/angiogenin inhibitor 1)
- PSIP1 (PC4 and SRSF1 interacting protein 1)
- PDZK1 (PDZ domain containing 1)
- ME1 (malic enzyme 1)
- TPBG (trophoblast glycoprotein)
- AGT (angiotensinogen)
- CASP3 (caspase 3)
- HOXC10 (homeobox C10)
- FGL2 (fibrinogen like 2)
- FCGRT (Fc gamma receptor and transporter)
- CSRP2 (cysteine and glycine rich protein 2)
- PTPRC (protein tyrosine phosphatase receptor type C)
- ALDH2 (aldehyde dehydrogenase 2 family member)
- TF (transferrin)
- HCAR3 (hydroxycarboxylic acid receptor 3)
- ADM (adrenomedullin)
- PRC1 (protein regulator of cytokinesis 1)
- ZIC1 (Zic family zinc finger 1)
- ATP2A2 (ATPase sarcoplasmic/endoplasmic reticulum Ca2+ transporting 2)
- IFITM1 (interferon induced transmembrane protein 1)
- TYROBP (transmembrane immune signaling adaptor TYROBP)
- TSPAN13 (tetraspanin 13)
- SUZ12 (SUZ12 polycomb repressive complex 2 subunit)
- LPAR1 (lysophosphatidic acid receptor 1)
- CIT (citron rho-interacting serine/threonine kinase)
- NAV3 (neuron navigator 3)
- SLC1A3 (solute carrier family 1 member 3)
- CHAC1 (ChaC glutathione specific gamma-glutamylcyclotransferase 1)
- NNMT (nicotinamide N-methyltransferase)
- CDCA4 (cell division cycle associated 4)
- POLE2 (DNA polymerase epsilon 2, accessory subunit)
- DAPK1 (death associated protein kinase 1)
- CDC20 (cell division cycle 20)
- LMO2 (LIM domain only 2)
- DLC1 (DLC1 Rho GTPase activating protein)
- RFC5 (replication factor C subunit 5)
- ITGA4 (integrin subunit alpha 4)
- VGLL4 (vestigial like family member 4)
- LYZ (lysozyme)
- GPX3 (glutathione peroxidase 3)
- S100A9 (S100 calcium binding protein A9)
- CXCL9 (C-X-C motif chemokine ligand 9)
- BIRC5 (baculoviral IAP repeat containing 5)
- TRBC1 (T cell receptor beta constant 1)
- HMGB2 (high mobility group box 2)
- RHOH (ras homolog family member H)
- GAP43 (growth associated protein 43)
- ITM2A (integral membrane protein 2A)
- S100A8 (S100 calcium binding protein A8)
- CDKN2C (cyclin dependent kinase inhibitor 2C)
- USP1 (ubiquitin specific peptidase 1)
- IL1RN (interleukin 1 receptor antagonist)
- TOP2A (DNA topoisomerase II alpha)
- RGS1 (regulator of G protein signaling 1)
- MGLL (monoglyceride lipase)
- SAMSN1 (SAM domain, SH3 domain and nuclear localization signals 1)
- ZW10 (zw10 kinetochore protein)
- CDK1 (cyclin dependent kinase 1)
- IL1R2 (interleukin 1 receptor type 2)
